Organism: Homo sapiens
Source: Harmonizome dataset LINCS L1000 CMAP CRISPR Knockout Consensus Signatures
Set type: gene perturbation
Association: gene-gene associations by differential expression of gene A following perturbation of gene B
Measurement: gene expression by L1000 assay

Increased expression (248):
PCNA, DNAJA3, HOPX, AGR2, FHL1, TSPAN7, MYBPC1, SPARCL1, PCLAF, SLC2A5, GRIA2, TCF4, NR2F1, PDLIM3, SCGB1D2, TYMS, SNRPB, CRIP1, CDC42, HACD1, PBX1, SLPI, PSD3, HPGD, TSEN2,
KLHL23, LMO3, MTCL1, AKR1C3, COL4A5, PLN, SLN, MEF2C, GJA1, GINS1, TMEM230, CDS1, SNAP25, PPL, MCM6, GPX3, FGFR3, MAP7, SORBS1, NPY, SPINK2, GUCY1A1, SNX7, DES, TBC1D9,
TIMP3, SYT1, RCAN2, SOX9, RFTN1, REEP1, GULP1, GALNT7, VDAC1, SNX5, PLCB1, ZFPM2, HHEX, CST3, GARS1, PDE8B, DMD, PMP22, EPAS1, CPE, NPY1R, IARS2, STK39, FZD7, LPAR1,
MAVS, ARNT2, SLC26A2, CKM, PLA2G2A, AKAP1, ZMIZ1, CPB1, MYL2, CSRP3, RAB13, DCLK1, GOLM1, LTF, SLC38A1, PDGFRA, MRTFB, JUP, TPM2, ARHGAP6, CHRDL1, CHKB, SCGB2A2, PRKCZ, PDLIM5,
EDNRA, SH3BGRL, ECI1, GFAP, RIN2, CILP, RANBP1, CCNB2, TSPAN12, NRN1, COL4A6, ACTA1, NNMT, MTA1, CAV1, CALD1, PRPF4, TFPI2, IDH3B, DSTN, DNAJC15, TPSAB1, PHACTR2, LUM, CHGB,
ZNF91, MYOT, NPTX1, BCHE, NUTF2, TTN, LAMC1, NEDD4, PPP1R3C, CYBRD1, KIF20A, LDB3, NCAPD3, RAD23B, ABCC4, MANSC1, OLFM1, ZWINT, SPRED2, TMOD1, MYO5C, SLC39A14, MGAM, CSAD, TSPAN13,
GNB2, E2F8, MYH2, MB, SV2B, C3, CA3, RPN2, FKBP4, PAX6, TYRO3, SKIC8, ACTG2, ZBTB35, CCK, ADCY9, HSPB8, SLC1A1, NUSAP1, APMAP, FABP4, LGALS2, CHI3L2, MCM2, SPTSSA,
RNPS1, EFNB2, PIP, CLGN, NR2F2, TSPAN6, CASQ2, GABRA1, COL6A1, PTP4A3, SLC1A3, MYL1, DCTPP1, KCNK3, PFKP, RRM2, NTRK2, C1orf115, KLHL41, CADPS2, FGFR2, HAT1, COL4A3, OGN, PDIA3,
SRRM2, PLPP3, ID1, TNNT1, GPRC5B, MEIS2, SMYD3, ATP1A2, PER3, APOB, TCTA, GNA11, TGFB1, ITPA, EMID1, LOX, GOT2, IGF1, SERPINB8, NFIB, RBPMS, LYPLA1, LYVE1, KCNE4, SETMAR,
DEFA4, TMED3, TPM3, KLHDC3, MSRA, NBEA, CWH43, TM4SF1, STON1, ST18, HILPDA, CENPB, NHERF1, NEIL3, PTPRM, GPM6A, SH3GL2, CENPU, GPD1L, UBE2C, NXN, NRGN, KCTD3

Decreased expression (250):
IFI27, CXCL8, MX1, IFIT1, STAT1, RPS4Y1, LSM5, IFIT3, GPR137B, LCK, IFI44, HSPA2, TMEM176B, ISG20, RUNX3, IFI44L, IGFBP2, HERC5, MCL1, CXCL1, UCHL1, RGCC, CMAHP, RIGI, TCN1,
INHBA, UBE2L6, TRIM22, OASL, ARHGEF40, S100A2, RRAGD, CD27, TUBB2A, MUC4, MIA, KDM5D, SEL1L3, RTP4, TNFAIP3, CD55, LCN2, ISG15, MMP10, EIF1AY, CD59, AQP9, LY96, MMP12, PELI1,
IFIT2, KLF10, UCP2, G3BP1, LINC00623, IFI16, PDZK1IP1, RSAD2, ATF3, IRF9, PPBP, IFIH1, PNMA8A, CYTIP, TNFSF10, PF4, MARCHF8, CD8A, TMEM176A, TXNL4B, OAS2, LGALS4, WARS1, PUF60, DDX3Y,
KCNJ15, CD3D, GREM1, MBNL2, UQCRB, CDH2, TUBB2B, TAP1, CXCL10, SMAD2, ABHD4, EGR1, RGS3, BHLHE41, SPINK1, CALCA, FGFBP1, MX2, STK17A, ASS1, CRYBG1, USP6NL, RCAN1, ANXA1, CLEC2B,
IFI6, HCP5, CCL4, C4BPA, ST6GAL1, IRF7, SLC7A11, PDCD4, TGFA, PTHLH, CD48, NFKBIA, MMP7, ITK, MT1X, GALC, XAF1, DDIT3, FYB1, HLA-DPA1, REG3A, KLF6, SELENBP1, MFAP2, CDKN1A,
STC1, C6orf62, TGIF1, IFITM1, IKZF1, GADD45A, AKIRIN1, AIM2, BIRC2, HCLS1, UPP1, CCN2, MEX3C, CYP27B1, NEDD9, LEFTY1, LBH, TRIM29, GAB2, P4HA2, S100A11, SLAMF7, FOSL2, TLR2, USP18,
PHLDA1, CRABP2, NDRG1, GNLY, CRABP1, RUNX1, ALDH7A1, HMOX1, MAMLD1, STAMBP, VPS41, SIK1, S100A10, DHDDS, REG1A, QKI, LPXN, KDM3A, PSAP, BEX4, NRIP3, HSPA6, RASGRP1, VPS4B, SELPLG,
APOL6, CHAC1, GZMA, PLXNA1, PMAIP1, GPR183, PDLIM4, GZMK, LMCD1, SERPINB9, CALB1, TIPARP, PSMB8, SERPINB4, NSG1, SELL, DNAJB9, TAC1, CEACAM5, AHNAK2, HIP1R, RAB11FIP1, PCSK1N, TADA2A, FCGR3B,
IL7R, ADNP2, MAGEA12, GPX2, NADSYN1, YPEL5, LAMC2, POU2AF1, GAS6, MVP, BTG1, MSN, OXA1L, HLA-F, OSBPL9, GCA, MLLT11, ADCY7, SLC31A2, EGR3, PLEKHB1, SEMA4D, CYP1B1, SERPINE1, ATG13,
SLC2A1, REPIN1, NBN, PRF1, IGF2BP2, PLSCR1, EGR2, SDCBP, DNAJB2, PRKCA, SLC39A8, MUC5B, IL11, CDV3, ALAS2, OPTN, GBA1LP, SEC62, SUSD6, PBX3, TTC39A, TMEM140, PROM1, GLUL, PHLDA2

Gene list: GMPR
guanosine monophosphate reductase. This gene encodes an enzyme that catalyzes the irreversible and NADPH-dependent reductive deamination of GMP to IMP. The protein also functions in the re-utilization of free intracellular bases and purine nucleosides.[provided by RefSeq, Oct 2009] (NCBI Entrez Gene Database, 2766)
Link: https://ncbi.nlm.nih.gov/gene/2766
